Organism: Homo sapiens
Source: Harmonizome dataset LINCS L1000 CMAP Signatures of Differentially Expressed Genes for Small Molecules
Set type: small molecule perturbation
Association: gene-small molecule associations by differential expression of gene following small molecule perturbation
Measurement: gene expression by L1000 assay

Increased expression (91):
- 1060P11.3
- ADM (adrenomedullin)
- ATF1 (activating transcription factor 1)
- ATF3 (activating transcription factor 3)
- ATP1B1 (ATPase Na+/K+ transporting subunit beta 1)
- BASP1 (brain abundant membrane attached signal protein 1)
- BAZ1A (bromodomain adjacent to zinc finger domain 1A)
- BCOR (BCL6 corepressor)
- BRD4 (bromodomain containing 4)
- CA2 (carbonic anhydrase 2)
- CCL20 (C-C motif chemokine ligand 20)
- CCN1 (cellular communication network factor 1)
- CDC25A (cell division cycle 25A)
- CDKN2AIP (CDKN2A interacting protein)
- CHIC2 (cysteine rich hydrophobic domain 2)
- CHN1 (chimerin 1)
- CLC (Charcot-Leyden crystal galectin)
- CLIC4 (CLIC family member 4)
- CPM (carboxypeptidase M)
- CXCL10 (C-X-C motif chemokine ligand 10)
- CXCL11 (C-X-C motif chemokine ligand 11)
- CXCL13 (C-X-C motif chemokine ligand 13)
- CYLD (CYLD lysine 63 deubiquitinase)
- DLX2 (distal-less homeobox 2)
- DUSP1 (dual specificity phosphatase 1)
- DUSP6 (dual specificity phosphatase 6)
- EFNA1 (ephrin A1)
- EGR1 (early growth response 1)
- EGR3 (early growth response 3)
- ELF4 (E74 like ETS transcription factor 4)
- ETS2 (ETS proto-oncogene 2, transcription factor)
- FGFR3 (fibroblast growth factor receptor 3)
- FILIP1L (filamin A interacting protein 1 like)
- FNDC3B (fibronectin type III domain containing 3B)
- FOSB (FosB proto-oncogene, AP-1 transcription factor subunit)
- GADD45A (growth arrest and DNA damage inducible alpha)
- GATA2 (GATA binding protein 2)
- GATA6 (GATA binding protein 6)
- GEM (GTP binding protein overexpressed in skeletal muscle)
- GSE1 (Gse1 coiled-coil protein)
- H1-0 (H1.0 linker histone)
- HES1 (hes family bHLH transcription factor 1)
- ICAM1 (intercellular adhesion molecule 1)
- ID2 (inhibitor of DNA binding 2)
- IER2 (immediate early response 2)
- IER3 (immediate early response 3)
- IKBKE (inhibitor of nuclear factor kappa B kinase subunit epsilon)
- INPP1 (inositol polyphosphate-1-phosphatase)
- JUN (Jun proto-oncogene, AP-1 transcription factor subunit)
- JUNB (JunB proto-oncogene, AP-1 transcription factor subunit)
- LGALS8 (galectin 8)
- MAFF (MAF bZIP transcription factor F)
- MAP7 (microtubule associated protein 7)
- MEIS2 (Meis homeobox 2)
- MMP9 (matrix metallopeptidase 9)
- MYC (MYC proto-oncogene, bHLH transcription factor)
- NFE2L2 (NFE2 like bZIP transcription factor 2)
- NFKBIA (NFKB inhibitor alpha)
- NFKBIE (NFKB inhibitor epsilon)
- NR2F2 (nuclear receptor subfamily 2 group F member 2)
- NR3C1 (nuclear receptor subfamily 3 group C member 1)
- NR4A1 (nuclear receptor subfamily 4 group A member 1)
- PARM1 (prostate androgen-regulated mucin-like protein 1)
- PHLDA2 (pleckstrin homology like domain family A member 2)
- PLVAP (plasmalemma vesicle associated protein)
- PPM1D (protein phosphatase, Mg2+/Mn2+ dependent 1D)
- PRKAR2B (protein kinase cAMP-dependent type II regulatory subunit beta)
- QKI (QKI, KH domain containing RNA binding)
- RGS1 (regulator of G protein signaling 1)
- RHOBTB3 (Rho related BTB domain containing 3)
- RND3 (Rho family GTPase 3)
- SDC4 (syndecan 4)
- SFRP1 (secreted frizzled related protein 1)
- SIRT1 (sirtuin 1)
- SLC30A1 (solute carrier family 30 member 1)
- SMAD3 (SMAD family member 3)
- SOD2 (superoxide dismutase 2)
- SPEN (spen family transcriptional repressor)
- TERF2IP (TERF2 interacting protein)
- TFPI2 (tissue factor pathway inhibitor 2)
- TIPARP (TCDD inducible poly(ADP-ribose) polymerase)
- TKTL1 (transketolase like 1)
- TMEM158 (transmembrane protein 158)
- TNFRSF12A (TNF receptor superfamily member 12A)
- TP53BP2 (tumor protein p53 binding protein 2)
- TSC22D2 (TSC22 domain family member 2)
- TXNIP (thioredoxin interacting protein)
- VEGFA (vascular endothelial growth factor A)
- WEE1 (WEE1 G2 checkpoint kinase)
- ZFP36 (ZFP36 zinc finger CCCH-type)
- ZMIZ1 (zinc finger MIZ-type containing 1)

Decreased expression (65):
- ATP6V0E2 (ATPase H+ transporting V0 subunit e2)
- PKM (pyruvate kinase M1/2)
- SNN (stannin)
- GABRP (gamma-aminobutyric acid type A receptor subunit pi)
- SLC7A11 (solute carrier family 7 member 11)
- ACTA2 (actin alpha 2, smooth muscle)
- CCN3 (cellular communication network factor 3)
- GLA (galactosidase alpha)
- MAP2K6 (mitogen-activated protein kinase kinase 6)
- PLK1 (polo like kinase 1)
- PROM1 (prominin 1)
- RPS11 (ribosomal protein S11)
- RAP2A (RAP2A, member of RAS oncogene family)
- C14orf132 (chromosome 14 open reading frame 132)
- PFN2 (profilin 2)
- HSPA8 (heat shock protein family A (Hsp70) member 8)
- MTHFD2 (methylenetetrahydrofolate dehydrogenase (NADP+ dependent) 2, methenyltetrahydrofolate cyclohydrolase)
- MME (membrane metalloendopeptidase)
- PCSK1N (proprotein convertase subtilisin/kexin type 1 inhibitor)
- XBP1 (X-box binding protein 1)
- NEAT1 (nuclear paraspeckle assembly transcript 1)
- PGK1 (phosphoglycerate kinase 1)
- HSPA6 (heat shock protein family A (Hsp70) member 6)
- RELN (reelin)
- KCTD12 (potassium channel tetramerization domain containing 12)
- HERPUD1 (homocysteine inducible ER protein with ubiquitin like domain 1)
- CX3CR1 (C-X3-C motif chemokine receptor 1)
- HSP90AB1 (heat shock protein 90 alpha family class B member 1)
- GUSBP11 (GUSB pseudogene 11)
- MFAP5 (microfibril associated protein 5)
- CHST15 (carbohydrate sulfotransferase 15)
- C6orf62 (chromosome 6 open reading frame 62)
- RPS6KA2 (ribosomal protein S6 kinase A2)
- HSPA1A (heat shock protein family A (Hsp70) member 1A)
- TM4SF1 (transmembrane 4 L six family member 1)
- LSS (lanosterol synthase)
- IGL (immunoglobulin lambda locus)
- MAPKAPK3 (MAPK activated protein kinase 3)
- SFN (stratifin)
- TMSB15A (thymosin beta 15A)
- AHSA1 (activator of HSP90 ATPase activity 1)
- IL17RB (interleukin 17 receptor B)
- CSK (C-terminal Src kinase)
- FYN (FYN proto-oncogene, Src family tyrosine kinase)
- ADRB2 (adrenoceptor beta 2)
- SRPX (sushi repeat containing protein X-linked)
- DNAJB1 (DnaJ heat shock protein family (Hsp40) member B1)
- CANT1 (calcium activated nucleotidase 1)
- IGLL3P (immunoglobulin lambda like polypeptide 3, pseudogene)
- DKK1 (dickkopf Wnt signaling pathway inhibitor 1)
- STEAP1 (STEAP family member 1)
- URI1 (URI1 prefoldin like chaperone)
- GMDS (GDP-mannose 4,6-dehydratase)
- TSPYL5 (TSPY like 5)
- EIF5 (eukaryotic translation initiation factor 5)
- JCHAIN (joining chain of multimeric IgA and IgM)
- EIF2S3 (eukaryotic translation initiation factor 2 subunit gamma)
- ENO2 (enolase 2)
- DNAJA1 (DnaJ heat shock protein family (Hsp40) member A1)
- NQO1 (NAD(P)H quinone dehydrogenase 1)
- OXA1L (OXA1L mitochondrial inner membrane insertase)
- MAT2A (methionine adenosyltransferase 2A)
- ADA (adenosine deaminase)
- VTCN1 (V-set domain containing T cell activation inhibitor 1)
- CHI3L1 (chitinase 3 like 1)

Gene set: BRD-A62184259_-666_HEPG2_6.0_h_10.0_um
